# CPC006 MCF7 24H-tg101348-11.1

Organism: Homo sapiens
Source: Enrichr library LINCS L1000 Chem Pert
Set type: genes differentially expressed after treatment with a drug or compound
Resource: https://clue.io/

Up-regulated or higher (152):
APOC1, HLA-DRA, APPBP2, AOX1, ETV2, ATXN10, PIN1P1, CTAGE11P, DCAF11, GTF2H1, TAF1A, TMEM230, SMC1A, GCLC, HEXB, DST, CEP104, CRH, CAV2, LEPR, PACSIN3, ITGA2, TRIM2, DBP, CCKBR,
CCNA2, DYNC1LI2, CLEC10A, PLPP3, CYP39A1, BCAT2, ICAM2, CAPG, BCL7C, TALDO1, ESM1, C2CD2L, INTS9, ESRP1, CALD1, CAMK2B, PSMA7, CEBPZ, ADAM17, RELB, ABI2, GRM1, HCCS, FAM53C, SPAG7,
CCDC144A, ADCYAP1, TRIM13, CDC14B, BPIFA1, HIP1R, DYRK2, WSB1, ODR4, PLPP1, PXMP2, PLPBP, SLC35B1, HSPH1, HTR5A, CLASP2, CRYZ, KRIT1, TCTA, ITGA2B, TAPBPL, HIC2, KDM4A, CNTNAP2, EI24,
GTF2H3, USP14, CRKL, PRG4, CXCL5, CHAC1, C1orf116, PTPN12, CS, ABCF3, ADAMTS7, ENPP1, GNAI2, CCL17, PLEC, TANC2, ITGB1, EXOG, HLA-F-AS1, CSAD, BAP1, EPAS1, CYP11A1, BLCAP, NOP14-AS1,
FGFR2, ITPR1, HOMER2, LIMCH1, NOX4, NOTCH1, IFT122, CCR9, ATP6V0C, PLS1, SZRD1, AKR7A2, CSNK1A1, RTN3, ENDOU, CNPPD1, CAPN10, BAG4, GNL3L, PNP, ALDH4A1, ADH5, DKK3, GHR, APOE,
TBC1D1, CFH, H2BC4, CACNA1D, CLDND1, EFCAB11, DCPH1, NEU2, FBXO24, VCAM1, ELP4, FRS2, RAD50, JAG2, MAPKBP1, CCND2, BIRC2, CUL4B, CYP2R1, CCDC7, HUS1, APMAP, COPZ2, FUS, SORBS3,
LHCGR, GZMH

Down-regulated or lower (285):
AAK1, ABHD2, ACOT13, ACRV1, ACTB, ACTR5, ADAM5, ADCY1, ADGRA2, ADGRB1, ADGRE3, AEBP1, AFF1, AGGF1, AHNAK, ALAD, ALOX12, ALOX12B, ALOX5, AMBRA1, AMD1, AMH, AMIGO2, ANKHD1, ANKLE2,
ANKRD12, ANKRD27, ANKRD55, ANO10, ANP32A, ANXA3, ANXA5, AP1M2, AP3D1, AP4S1, APAF1, APEH, APOBEC3G, APP, APPBP2, ARFGEF2, ARHGAP25, ARHGAP26, ARHGDIB, ARHGEF10, ARHGEF40, ARIH2, ARL1, ARMC8, ARSB,
ASAP3, ASB1, ASB4, ASB8, ASGR1, ASNS, ASTN1, ATP2A3, ATP2B4, ATP5MJ, ATP6AP2, ATP6V1A, ATP6V1D, ATP8B4, AURKA, BACH1, BAD, BCL2L10, BCL6, BSPRY, BTN3A1, C2CD2, C7, CACNA1I, CACNG2,
CALR, CAMK2G, CASK, CCL5, CCT5, CD1C, CD24, CD33, CD47, CD6, CD7, CD84, CD86, CDC123, CDC14A, CDC16, CDC42EP3, CDC6, CDH18, CDKL5, CENPA, CES3, CETP, CHAF1B, CHD9,
CHI3L1, CHRM2, CHRNA4, CHST3, CIC, CLDN9, CLIC4, CLSTN3, CNOT4, COA1, COL4A6, COL5A1, CPNE3, CRISP3, CRK, CYLC1, CYP1A1, CYP2C9, CYP2D6, DAXX, DBN1, DCAKD, DDOST, DDR1, DDX18,
DDX19A, DEGS1, DLX4, DNAAF1, DNAJA2, DOCK6, DOK4, DPAGT1, DSCC1, DUSP3, EED, EFCAB14, EFHD2, EIF2AK1, EIF3M, EIF4EBP1, EIF4G1, ELF5, ELMO1, ELOVL5, EMP3, EPHA4, ERG, ERI2, FAM215A,
FERMT2, FGF18, FGFR2, FLJ11292, FNBP1, FOLH1, FRAT1, FRAT2, FUBP1, FUT2, FXYD3, GABRA5, GABRG2, GABRQ, GAP43, GAPDH, GAS7, GATA3, GDF2, GFI1B, GFRA3, GGTLC2, GIP, GK, GMIP,
GML, GNA11, GNAO1, GNAS, GNB3, GNPDA1, GOLGA7, GORASP2, GPATCH3, GPD2, GPER1, GPLD1, GPM6A, GPR161, GPX7, GRAMD1C, GRIA2, GRIA3, GRK3, GSTA1, GTF2A1, GUCA2B, GUCY1A2, GYPA, H2AC4,
H2AC6, H2AC8, H2BC5, H2BC9, H3C11, HAMP, HEBP1, HLA-DMA, HLF, HLTF, HMGCS1, HNRNPC, HOXC4, HROB, IKBKB, IKBKE, IL1B, ITGB5, JMJD6, KHDC4, KNL1, LAGE3, LINC01565, LPCAT4, LSR,
MBTPS1, MRM2, MROH9, MTNR1B, MYL9, NENF, NR2E3, NR3C1, NRCAM, NREP, NRP1, NUP133, NUSAP1, OPLAH, OXCT1, PAFAH1B3, PARP2, PCM1, PDE4DIP, PGRMC1, PIP4K2B, PLK1, POP4, PRSS23, PRUNE1,
PSME2, PTPRC, PVR, RAB11B, RFX5, RNMT, RPL39L, RPN1, RPS6, RRS1, RTL10, SACK1E, SATB1, SLC14A2, SNCA, SPATA6, STAT5B, TACC2, TCERG1, TCFL5, TENT5A, TFDP1, TGFBR2, THAP11, TIMM10B,
TIMM17B, TOP2A, TRAM2, TRAPPC6A, TSPAN3, UBE3C, USP7, WASF3, WIPF2, ZC2HC1C
